Set: Lmx1b KO mouse GSE10516 sample 84
Species: Mus musculus
Database: Enrichr library Gene Perturbations from GEO
Study: GSE10516
Set type: genes differentially expressed after knockdown, knockout, mutation or overexpression of the named gene
Resource: http://www.ncbi.nlm.nih.gov/geo/

Up-regulated or higher (185):
1700023H06Rik, 1810013A23Rik, 2610027K06Rik, 4930551O13Rik, 4930595D18Rik, 5430402M21Rik, 5830436I19RIK, 5930427L02Rik, 6330522J23Rik, 6330575P09RIK, 8430434A19Rik, 9130019P16Rik, 9430085L16Rik, 9630005C17Rik, a, A330076H08Rik, Actc1, Adamts7, Aff3, Ahsp, AI429363, AI594671, Alx4, Angptl1, Ap1s3,
Bnc1, AU019157, BC023969, BC068157, BC094435, Bcat2, Btg4, C1qtnf3, C76872, C78505, Cacna1c, Ccn4, Ccser1, Cdc20b, Cdh15, Cela1, Chodl, Cib3, Col3a1, Cpm, Ctnna2, Ctse, Ctsk, D12Ertd123e, D2Ertd282e,
Dlx2, Dlx5, Dmrt2, Dxz4, Ebf2, Eloa, Esr2, Fam107a, Fam241b, Fbxo41, Fgf18, Fgf9, Fmod, Frzb, Fst, Fv1, Galc, Gdf10, Gga2, Gm12669, Gm16136, Gm16619, GM19831, Gm2897, Gm3373,
Gpc3, Gpld1, Gprc5b, Greb1l, Grifin, H2bc4, H4c2, Hbb-b1, Hbb-b2, Hic1, Hnf4aos, Hoxa10, Hoxd13, Hs3st3a1, Igfbp3, Igfbp5, Il20, Il9, Islr2, Kcne5, Kcnh7, Kcnk2, Kctd12, Klk1b9, Krt15,
LOC100041885, LOC100504676, LOC497255, Lrrn2, Lypd2, Mab21l1, Madcam1, Mctp2, Mefv, Meox1, Mgp, Mpped1, Msc, Myef2, Mymk, Mymx, Myog, Ncan, Nefl, Nudt21, Nxnl2, Optc, P4ha3, Pamr1, Pax7,
Pax9, Pcdh8, Pdgfa, Pgm5, Pik3ap1, Pisd-ps1, Pisd-ps3, Pkdrej, Pmaip1, Rbp4, Pou3f1, Ppp1r3d, Prdm1, Cap1, Pspn, Rab39b, Rbp1, Rin2, Rpl17, Rps19, Rspo1, Rtl3, Rxfp2, Scube1, Sertad4,
Setd1b, Shbg, Sim2, Slamf9, Slc15a2, Sostdc1, Spock1, Spred3, Sst, Stag3, Stambpl1, Supt16, Synpo2l, Tac1, Tbx22, Tfap2a, Tgfb2, Tgm4, Thsd4, Timmdc1, Tjp3, Tlcd2, Tmem14c, Tmem150a, Tmem178,
Tnc, Tshz1, Uchl1, Vgll2, Vwa2, Wdfy1, Xist, Xlr3b, Xlr4c, Zic1

Down-regulated or lower (415):
Eif2s3y, Lox, Chrdl1, Npr1, Mkx, A130004G07RIK, Thoc2l, Smarca1, Efcab7, Gdnf, 6720422M22Rik, Emx2, Gm7072, Zfp292, Tmem267, Apod, Gdf5, 9430019C24Rik, LOC552908, Bub1, Adamts20, Afg2b, Atpsckmt, Zfp182, 2610028D06Rik,
Gpc6, Lmx1b, Filip1l, D5Ertd255e, G2e3, 4632427E13Rik, Nipbl, Pnp2, 9430027B09Rik, Ndel1, 6330525I24Rik, Chic1, Nog, 2610507I01Rik, Osbpl8, Usp34, Tmem100, Zfp518a, HPVC-PS, Arhgap5, Macc1, Ldha, Bmp2, Npr3, Osbpl3,
Lrrcc1, Zfp960, Tceanc2, Gm9895, Papss2, Atr, Npc1, Zfp958, Pcdhb22, Aqp1, Stk25, A130064L14RIK, Ncapg2, Clec1b, Egflam, Zfp654, Vldlr, Taf15, Amacr, AU041133, Zfp930, Gm4924, Tpr, Esf1, Aldh1a2,
Arsj, Hspa1b, 2010109K09Rik, AI503316, 2810002D19Rik, 4930515G01Rik, Vwf, Grem1, Mki67, Pdzrn4, Gap43, Peli2, 4930588G05Rik, Fundc2, Nalf1, Dcn, 3110053B16Rik, 2310058N22Rik, Calb2, Adamts4, Gm3579, AW493563, Klf7, Tmtc2, Phip,
Akap9, Sub1, Cd38, Marchf6, 9230108I15Rik, Sgcd, C130051F05Rik, Rarb, Emx2os, Khsrp, 5730458M16Rik, Kdm5d, E330013P04Rik, Sema3d, A230056P14Rik, Vegfa, Col12a1, Gpm6a, F630007L15Rik, 9130022E09, Zfp820, 8030445P17Rik, 4930558N01Rik, Higd1c, Smc2,
Zfp935, Ppm1e, Gmfb, Stag2, Cd83, AW046287, Cenpe, Eif3a, P4ha2, Hk2, LOC100504952, Zfp386, Tmem45a, Gbe1, Lmo1, Nol8, Smc3, Vcan, Mnx1, LOC553090, Spp1, Otor, Rps9, Klhl4, Egln3,
2210418O10Rik, Rif1, Zbtb41, Cadps2, Gm15666, AI956758, Mup7, Aldh1a7, Cyp27b1, Ntn1, Zfp781b, Slitrk5, Cwf19l2, Lcorl, Mcee, Bhlhe40, C030034I22Rik, Itga8, 6430706D22Rik, Pfkfb3, B930025B16Rik, Dcx, Zfp62, Ptprf, Ednra,
Lratd1, Uty, 3110045C21Rik, Tmem106c, Saraf, BB182297, Pnp, Osr2, Adamts3, Epha4, B230117O15Rik, Zfp119a, Ranbp6, Imp4, Zfp53, 5330423I11Rik, Arhgap18, Pfdn2, 8030497I03Rik, Dmd, Zc2hc1a, Zfp760, Adgrb3, Insyn2b, 2810455D13Rik,
A930006K02Rik, Cav1, Ccdc25, Pcdh7, Epha7, Nrp2, Ppbp, Kctd12b, Slc1a5, Sncaip, Syt13, Zfc3h1, Gas5, Tek, Kantr, Alcam, LOC552901, Zfp748, Myo7a, Kif18a, Zc3h4, Stk33, AK129341, Cpq, 9630017O17,
P4ha1, Gcc2, Zfp9, Dzip1, Pcm1, Trmt6, Rmst, Adamts15, Zfp758, Nfil3, Lum, Zfp619, Cbln4, 6030451C04Rik, Mir1931, Zfp932, Pi4k2a, Dubr, Ptpn4, Agtr2, 2610007B07Rik, Gm14399, Bcl2, Noc3l, E330024J20Rik,
Rfx7, Iqcc, Tmt1a, Slitrk1, Cd59a, Ptx3, Lztfl1, Tug1, Hapln1, Negr1, Arid4b, D9Ertd292e, Glis3, Dusp23, Sgo2a, AI605517, LOC100505027, Ddx3y, Erdr1x, Prkg1, Asap3, Fgfr3, Fam181b, Ciart, Zfp472,
Slc2a1, Slc18a2, Trps1, Aph1c, Cep152, 9430030N17Rik, Zfp677, Cited1, Slc67a2, 9330161A08RIK, Scaper, Gm14326, Zfp229, Cercam, Guf1, Zfp638, BB283564, Cep290, D330040H18Rik, Tex15, Rsf1, D930017J03Rik, Gm5141, Ddr2, Cd99l2,
Qrich1, C77798, Tbx18, Dmtf1, Dnah7b, Shox2, Gm10501, Prdx2, Smc6, Dmrta1, BC005561, Cenpf, 5930422O12Rik, Aph1b, Cpt1c, Tgds, Cenpk, 9030425L15Rik, Sytl2, Lamc3, Zfp939, Slit2, Tmcc3, Zmym2, Cthrc1,
Ankrd37, She, Ang, 2010315B03Rik, Fra10ac1, Sacs, Zmat1, Zfp40, Ier3, 5430404G13Rik, Usp9x, Tpi1, Aass, Fam81a, Tmem26, 4733401A01Rik, AU042950, Heg1, Shisa4, Golga4, Nipsnap2, Smc5, 9530006C21Rik, Mid1, Duxbl1,
Tafa2, Lypd6, Slc16a3, 2900073C17Rik, 3110047M12Rik, C030014I23Rik, 9930017N22Rik, Corin, Cntln, Eea1, Pdk1, Cadm2, Sdc2, Hoxb6, Cpap, Pip4k2a, GM2818, Slf1, Dctn5, Dll3, Slc10a4-ps, Klhl42, Ppargc1a, Haus6, AI467606,
Atrx, Trp53bp1, Rpgrip1, Clhc1, Adgrl3, Tmem121, D330013E07Rik, Tmem68, Gria2, A330001L22Rik, Tmem35b, Pik3r4, Itgb8, Ccdc88a, Thoc2, E130114P18Rik, Casp8ap2, Tab3, 2300010F08Rik, Smc4, Zfp975, Dock11, Eno2, Cnmd, Kera,
Gm14434, C030026M15Rik, A930011G23Rik, Adm, Zfhx4, Rock1, Brwd3, Atm, Cep170, D1Ertd75e, C79468, Bnip3, Pclaf, Tbx4, Ppp1r3c
